# SNRPA

Organism: Homo sapiens
Source: CM4AI KOLF21J CRISPRi Gene Perturbation Atlas, Harmonizome

Up-regulated genes (273):
VAX1, C17orf114, DNAI2, SH2D2A, LY6G5B, OXTR, MICOS13, MRPL53, CLDN16, FLNC, VPS25, REN, NT5E, PTPDC1, ZSCAN5B, DPP7, ABCB4, LGALS2, RGL4, ZFAND1, RSPH1, SP6, PROKR1, SMIM36, TMOD1,
GDA, TCF20, DNAJC5B, PLA2G2C, ATP7A, ANKRD52, MINDY1, LKAAEAR1, OVOL3, EIF3D, ZNF774, E2F4, CAMK2B, VSNL1, C1orf167, CHRNA6, WDR93, LPO, SLC39A5, PGLYRP1, SMOC1, ACSL1, LRRC10B, ERFE, TFE3,
BCO1, SNX24, USP35, PPP2R5C, ASB17, FAM216A, EPHA5, SEC13, SH2D4B, MARK1, IL17D, FGF10, PTH1R, IGSF23, BPGM, ACOT12, B3GNT8, WEE2, PNPLA5, IKZF1, MTNAP1, THAP7, AKTIP, SMIM5, CYP3A4,
HTR1E, ALDH3A1, RASSF6, FAM219A, C11orf91, HLA-DRA, PRSS33, APLN, SERPINB8, MPHOSPH9, CDH22, HES7, DOK2, SFTA2, CACNB3, PDE7B, GBX1, SLC25A34, LDB3, GGN, NOL4, PLA2G6, NKD2, MAPK8IP2, FAM186B,
POLR3A, LRRC69, AGAP2, CHRNB4, COL17A1, ATP2C1, CYP2B6, PGA5, BLNK, SNPH, ARG2, IL5, SLC44A4, DRP2, RAG1, PCLO, ZBTB6, ZNF703, FAM9B, MRAP, SLC2A2, LATS2, PCDHGA1, PTPN2, GADD45GIP1,
ETFA, RASA4, NRAP, PSMD11, UROC1, IRF7, KRTAP13-4, CACNG8, OBI1, TSACC, PDE1A, CEBPA, FOLR1, PTK2, SLC38A8, TRPC6, NUTM2G, PRKCSH, APOBEC4, GNAS, DMP1, CD48, PIK3R3, YTHDF2, CATIP,
RAB17, DPRX, IRF4, THSD1, GNLY, NOBOX, CCDC196, TWIST1, CYP26A1, ACADL, LOC124902436, NLRP3, MRPL55, CA5A, CCR6, CDC20B, CLNK, FLVCR1, SEC14L3, PKLR, CSPG4, CCDC142, ZNF324B, ARHGEF5, RFPL2,
CCN5, RTL5, IGIP, THEM6, SPATS1, CHRNA1, RSPH10B, CLCNKA, GPHN, SAA2, C7, CNOT6L, KIAA1755, BAAT, GDPD3, ANKRD36, FNDC5, SLC6A20, PPM1M, SMPD1, ATP10B, NOD2, SERPINF1, OTX2, PRG2,
CORO6, CLCF1, ATP6V0E1, STRC, RNASE1, MYO1A, LGALS4, ELL3, RNF148, LMO1, GCSAM, NPFF, MTARC1, RHOXF2, GAGE10, NTRK1, IKZF3, SOST, KLK6, MASP2, GLYAT, ERICH6B, SPAG6, SMIM17, TMCO5A,
VCL, ANKRD29, KLRD1, HBZ, SLC25A41, ZNF98, SCUBE2, CRIP2, APOBEC3H, DHFR2, NOXA1, CD226, GCDH, ADAM29, KCNK2, WFDC3, SPINT4, PCDHA1, ODC1, CRH, DYDC1, OR56A1, PRSS54, PANX2, MC1R,
CACNA1I, CYP4A11, C2orf81, DISP2, SLC22A9, STYXL2, OLFML1, ACOX2, PLEKHG7, NOTCH2NLR, ZNF804A, GNL2, ASTL, KCNA3, PFDN6, CCDC9B, RPEL1, SIRPG, LMOD3, PRKAA2, TTC36, PPP2R1B, STING1
